Organism: Homo sapiens
Source: Harmonizome dataset LINCS L1000 CMAP Chemical Perturbation Consensus Signatures
Set type: small molecule perturbation
Association: gene-small molecule associations by differential expression of gene following small molecule perturbation
Measurement: gene expression by L1000 assay

Increased expression (232):
ATF5, TPM1, CD320, CNDP2, TTC28, MLANA, FSTL1, VDAC1, MYEF2, SCAND1, TMEM97, TRIO, SERPINB4, KERA, SFN, LRIG1, AKR7A2, DDIT3, TOMM70, SLCO4C1, ACKR4, RNPS1, SERPINB3, TMEM109, NPVF,
TPK1, NRTN, RPS27A, ZBTB24, GNG11, FOXF2, DAB2, PLEKHA5, C2CD5, SLC75A1, FBXL7, CYSLTR1, WWC3, FBXO4, CTSL, GUCY2F, TYRP1, FBLN5, HMGCS1, CNTN5, SHLD2, NLGN1, NXN, FMO1, PRKX,
TEX41, C1R, EPRS1, LRRC17, TRPV5, DROSHA, CHIA, RPL22, TPSAB1, NPAT, MGST2, PHC2, PBX1, FOXF1, TGFBRAP1, ABCC10, ABI3BP, MOCOS, PER3, CCNA2, SGCD, LINC00588, STX6, CARD9, ADAM8,
WIPF1, RAP2B, SLCO2A1, SHOX2, CSTF2T, SEMA4D, C1S, NIT2, DALRD3, ATM, ST8SIA3, LOXL2, LRCH3, EHHADH, ISLR, SEMA3A, EMID1, SNRPF, TNFRSF25, EVC, RPL37, INTS9, ZWINT, EPHB4, RAB11A,
RBPMS, TNIP2, FBN2, BMPR1A, ARHGEF2, PAPOLG, VIM, MANSC1, ZNF512B, KLRB1, ADD1, ZNF154, NSUN7, TYR, PTK2, RACK1, SF3A3, ATP11A, CD63, CSN2, THSD4, HSPA1A, MTIF2, SLC35D2, CXCR2,
LARP4B, FAM193A, NANOG, MAP4K3, CEL, CDC45, GALC, HBBP1, TXLNA, ZNF157, TMEM254, RAI14, ARHGEF26, RAI2, PTP4A2, PMEL, ZIC4, TOMM34, PLAT, BICC1, GPM6B, CSNK1E, SKP2, KRTAP2-4, MSL3,
PHF3, PPL, KNL1, SORD, CIT, TRIM8, KLF8, RHOQ, ZEB2, ZNF80, TRIM44, S100A11, DIAPH3, DCN, CD207, DRAM1, SLC13A1, CSRP1, CD163, TLL1, CYP1B1, CPQ, MMP1, PIGG, GP6,
TRPM1, ZNF236, CLCA2, TNFSF13, RAB38, ZNF234, CHML, ICE1, ZNF81, P2RY13, SUOX, GABRG3, URB1, RNF4, CUL7, KRTAP4-7, PHF20, CRTAP, PLK2, JCHAIN, BTC, ZC3H12A, MORC1, MYOF, ITGBL1,
LIMA1, CISD1, STEEP1, SCAF4, TACSTD2, KIF16B, CLEC4A, THYN1, PUM3, PARP8, IL24, MMP20, DYNLRB1, MXRA5, RND3, DCTD, ZNF257, MUC1, MMP2, GM2A, CXCL8, MAGEF1, CALCB, CXCL1, RAB3GAP1,
TGFB1I1, PKIG, MMP27, GPR85, KANK2, KIN, ECHDC3

Decreased expression (301):
NTSR1 LRPAP1 MYBPC3 NENF GPR35 LINC01260 TOM1L2 ZNF669 RIMS3 TRIM25 FAU ATP1B1 AOPEP SSBP3 ILK NOTCH4 ATP8B2 CCRL2 GLRX CBL KLHL1 HOXD10 PKD2L1 RND2 ZIM2
SV2A GNAO1 RPL27 MRPL12 EIF2S3 PLIN1 MYCNOS RPS9 IDH3A RPS6 SNCB AAAS RAC2 NAT2 GREB1L MAB21L2 STAT2 GADD45A GCGR SDK2 RAB40C CRYBB2 CSNK2A2 CAMK2A EPS8L3
MTERF4 ELP5 RPS23 CHIT1 EDC3 ST6GALNAC4 IVNS1ABP GRK2 RABL6 MIR9-1HG ACTN2 VIL1 GET3 TUBA8 UNC119B HLA-DOA HOXC8 CNGA1 CACNB1 DDX51 POLR2J GLUL MUC13 CDX1 AURKC
RAB3IL1 EFNA3 CELP CDX2 PITX3 FRMD8 ZNF286A TMOD3 CRHR1 SEPTIN4 PIP5K1A TOMM22 TSPAN15 ADRA2B DAPK2 KCNJ8 PPP1R17 TACR2 SAMD4B P2RX2 RFX2 PAFAH1B3 LLGL1 RPS4X NKX2-5
IMPG2 DMRT1 BTNL8 RHOH BET1L LLGL2 ZNF215 SIT1 DNAJB5 TGM5 SPEG CDK9 KLK15 HSPB7 HOXB9 MRAS SEMA4G PYY2 CYP4F12 ADPRH SIGLEC5 GTF3A RPS13 BFSP1 HP1BP3
ART1 KCNS1 MLEC IL22RA1 RBPJL SMU1 GNG3 SLC12A5 PDE6G GFI1 SH2D1A PML ADAM15 SLC1A2 KANSL3 SLC27A5 RPSA DNAJA4 RPS7 AGPS DNASE2 PLA2G5 CHAT FNDC4 RPL23A
IGFBP3 RUVBL1 RPL32 PYGB GRAP2 THEMIS2 RPS15 ADA PREB ADAMTS13 EIF5A TESC FZR1 SMARCD2 TMED9 AKIRIN1 GET1 XRCC3 TAGLN3 ELOC ZFPL1 CORO1C DSCC1 ATP5PF PARD6A
RPL13 ARID3B SYN1 STX10 CRYAA PLA2G2A PTDSS2 ZDHHC14 IBSP CA7 CYB5B MXD3 KIF25 GATA4 ANGPT4 PEAK1 RAPGEF1 PLA2G2D SLC31A2 CHRNA3 HTR1E MRPL18 TNFSF8 CNTFR THRAP3
AVPR1B KLK1 CA5BP1 VSNL1 CHMP1B MAP3K10 BLCAP RLBP1 SZRD1 CYTH2 MTCH2 BPNT2 LILRB1 DCXR ELP3 COPE ABHD17B KLF3 LGI2 BSG NDRG4 CHPF2 GNA14 CASZ1 GRB2
GUK1 GRM2 CELA3B RCC1 AP4S1 ATP2B3 GJA8 SNN SMCP RHBG DPF3 ZBTB7B RPL41 PKMYT1 ACP1 ZFTRAF1 IRF5 RFXAP PRRG3 DCAF15 PYY CAMK2G CDH17 TRPM6 LSM12
ADRB3 RPS14 GNMT BLTP2 SUPT6H ABR SASH3 HOXC11 SYBU GABRA1 UBE2M PAGE4 TNFSF18 INSL5 PSMD8 GADD45GIP1 DEDD PIDD1 NUDT2 SARDH RBBP4 AVPR1A AUP1 VPS26A ETS1
HTATSF1 SNAI1 LMO1 BCL2L11 CHCHD2 RAB4B FAM131B POM121 ZNF79 DOK3 PROP1 IDH2 ETHE1 GCK ID3 MAPKAP1 TSPY1 TMEM259 SCN3B ACYP2 TM2D1 S1PR1 CSDC2 USH1C NDC1
GID8

Set: BRD-K97223487
